Propoxycaine
Homo sapiens, Enrichr library LINCS L1000 Chem Pert Consensus Sigs

Set type: genes differentially expressed after treatment with a drug or compound
Resource: https://maayanlab.cloud/sigcom-lincs/#/Download

Up-regulated or higher (244):
CDC42, CBFB, SCD5, ZWILCH, PRR11, FGF1, CNPY3, FTO, MX1, HDGFL3, UBR7, DNAJA1, RAB23, MICA, UCP2, RBM3, ARMCX6, DEGS1, STX3, BCAS2, SRM, RNASET2, CCN5, PRPS1, DAB2,
F3, HACD3, PSMD6, CAB39, GOLGA8H, LAMP3, MAOB, NR4A2, POSTN, TMC5, TFDP1, CCND2, SPA17, OXA1L, EXOC5, SCGB2A2, AK1, MFAP5, TREM2, RDX, MRTO4, ADIPOQ, MPC1, KRT14, ALDH1A2,
CLNS1A, CBX1, SLC4A4, CALD1, ADD3, KDM5D, SLC43A3, PTHLH, IFI44, RLN1, AP1S1, CXCL8, FAM149A, IFIT1, MECOM, FABP5, KCTD12, MPZL2, WLS, DHRS3, CLIC4, OAT, SCGB2A1, AAMDC, PDE4B,
SFRP4, ACTA2, RPS4Y1, ATP8B1, RIDA, SPARC, F2R, BLM, HSP90AA1, NOLC1, GUCY1A1, CTPS1, TMEM47, GTPBP4, FAR2, GRAMD2B, ZIC1, ASRGL1, AGPAT5, ADAMTS5, KIT, AKIRIN1, CSRP2, PEA15, TSPAN3,
KLHL21, ANO1, FEN1, FHL1, RECK, CXCL1, SPINK1, ZNF160, CAP1, DDX21, ADGRF5, USP18, OLFM4, IFI6, FPGS, GNAS, ENPP4, YTHDF1, TFRC, IFRD2, ARHGDIB, AUTS2, ZNF331, BBOX1, FIS1,
NVL, SERPINB2, ESM1, SELENOW, MAP7, ITGA6, SDHA, NREP, ADK, ATP1A2, EHF, IDH2, MAOA, EIF1AY, SUMO3, AK2, SRGN, SRSF7, NRP1, LPL, CPE, ELOVL5, SAMHD1, THBS2, ZNF721,
PFKP, ISG15, AREG, FABP4, COL4A3, SLC12A2, PER3, APH1A, F2RL1, DLD, NAV2, RGCC, RBPMS, SRSF10, BTG3, CYBA, SCGB1D2, HMGN3, PLN, KLK10, ITGB1BP1, ADH1B, ZW10, MEIS2, ATAD2,
IVNS1ABP, HIP1, LCN2, CRK, CXADR, LTF, MYH11, FRMD4B, DIPK1A, OAS3, MUC16, DDX39A, VAMP3, PHF10, TIMP4, ACOT9, CORO1A, TIMP3, GATM, CNOT7, IFI44L, SGK1, YBX1, CYCS, CSTA,
CA2, KLF9, HMG20B, KLK11, IDI1, DDX60, HMGN1, CCT2, ANGPT2, EHBP1, RGS5, VTCN1, PDZRN3, FDX1, HCLS1, ACKR3, NPR3, ASCL1, DAPK1, BZW1, CCDC86, CXCL5, G0S2, ZDHHC6, MFSD12,
DNAJC8, EML4, ARMCX2, MBP, FMO2, NSA2, RCAN2, ZNF207, CP, SAR1A, KIF1B, PPP1R13B, IL1RN, BHLHE41, CREM, PLIN1, ALDH1A3, OPHN1, SSPN

Down-regulated or lower (240):
ABCC1 ABCC5 ABHD4 ACAP2 ACP5 ACTA1 ADGRE5 ADGRG2 AGR2 AHNAK AKR1B10 AKR1C1 ALDH5A1 AMIGO2 AMMECR1 ANKRD10 ARG2 ARID4B ARL4A ASNS ATP2B1 ATP6AP1 ATP6V1D BASP1 BHLHE40
BLNK BLVRB BTG1 C1QA C1QB C1S CA12 CAST CBR4 CCL18 CCNG2 CD163 CD27 CD3E CD8A CD9 CDC25B CDC42EP3 CDKN1A CHN2 CHRDL1 CHST2 CITED2 CLCN3 CLU
COL11A1 COL2A1 COL5A2 COL6A2 COMT COX5B COX6A1 CPA3 CPD CREBBP CRISPLD2 CST1 CST3 CST7 CTSA CTSB CXCL13 CYBRD1 CYP1B1 DDIT4 DES DHRS11 DLK1 DNAJA3 DNAJC12
DOCK10 DSTN DUSP5 DYSF EEIG1 ETHE1 FBXO11 FDXR FGF13 FGFR1 FOXO1 FUCA1 G6PD GAD1 GCC2 GDF15 GPI HBD HCFC1R1 HCK HDC HDDC2 HMOX1 HPGD HS2ST1
ID1 IDO1 IGFBP2 IGFBP4 IGFBP5 IL32 IRS2 ITK KRAS KRT18 KRT20 LAMA5 LAMP1 LCK LEF1 LOXL2 LRP4 MAGEA3 MAGEA6 MAGED1 MAN2B1 MB MBOAT7 MERTK MICAL2
MKRN1 MPP1 MRTFB MSMO1 MT1G NAMPT NDRG1 NDUFA3 NLGN4X NNMT NPAS2 NPY1R NTS NUPR1 OGT OSBPL10 P3H2 P4HTM PBX1 PDGFC PDZK1IP1 PF4 PHLDA1 PIM1 PLAC8
PLD3 PLXNB2 POLR2I PPBP PRAME PRF1 PRKCB PSAP PTGER3 PTPN2 R3HDM2 RAB11FIP2 RAB5B RABAC1 RCN1 RDH11 RELB RETREG3 RIPOR2 RNF10 RNF187 RPA3 RUBCNL S100A12 SCAND1
SCNN1A SECISBP2L SECTM1 SELENBP1 SEMA4C SERPINA1 SERPINE2 SHC1 SHMT2 SHROOM2 SIAH2 SIDT2 SINHCAF SIRT3 SLC24A3 SLC26A2 SLC26A3 SLC2A1 SLC7A11 SLC7A8 SMIM7 SOCS1 SPOCK1 STAB1 STAR
STAT6 SYNGR3 SYT1 TAPBP TARP TCTA TGFBI TGIF1 TLE1 TM9SF3 TMEM106B TMEM131L TMEM158 TMT1A TNFAIP2 TNFSF10 TNNT1 TNS3 TPBG TRIB2 TRIB3 TRIM2 TSC22D1 TSPAN13 TXNDC9
UBQLN2 UCHL1 UQCR11 UTP14A UXS1 VAMP1 VAT1 VCAM1 VDR VEGFA XPOT ZG16 ZMYM2 ZMYND8 ZNF580
